Organism: Homo sapiens
Source: Harmonizome dataset NIBR DRUG-seq U2OS MoA Box Gene Expression Profiles
Set type: drug perturbation
Association: gene-drug perturbation associations by differential expression of gene following drug perturbation
Measurement: gene expression by RNA-seq

Increased expression (4):
RPS14 S100A2 C19orf33 FAU

Set: BA-26-GI09_0.01uM
Dose=0.01uM, Asarone, HMG-CoA Reductase Inhibitors;Acetylcholinesterase Inhibitors targeting ACHE, HMGCR (Novartis, 636822)
Link: https://pubchem.ncbi.nlm.nih.gov/compound/636822
